Organism: Rattus norvegicus
Source: Enrichr library DrugMatrix
Set type: genes differentially expressed in rat or human cells and tissues after a compound
Resource: https://ntp.niehs.nih.gov/drugmatrix/

Up-regulated or higher (292):
Pccb, Ak3, Azgp1, Kmt2b, As3mt, Foxa2, Cpq, Hadh, Amacr, Enpp2, Akr1a1, Cpt1a, Acads, Pyroxd2, Cela1, Rps17, Echdc2, Cfi, Plcg1, Abcb11, Iah1, Pnp, Pbld1, Psme1, Ndufb8,
Dusp14, RGD1564906, Rarres2, Lrpap1, Eef2, Stac3, Lias, Zfand6, Rpl32, Mgat4b, Lrp1, Ftcd, Ankrd46, Anapc11, Slco2b1, Tpsb2, Nit2, Plpbp, Mrps35, Stau1, Rps10, Cth, Nlrp6, Asgr2, Ugt2b15,
Guk1, Gdf15, Wbp1l, SULT1C1, Slc22a18, Gsta2, Pigr, Stard10, Eif2s1, Atp5f1c, Plpp3, Rpsa, Gchfr, Mvk, Gcgr, Nnt, Cyp1a2, Dcxr, Rab29, Rpl12, Pgrmc1, Bri3, Tst, Glul, Ldhd,
Slc25a30, Dnpep, Rida, Bckdhb, Acaa1b, Rmnd5a, C5h1orf50, Ndufa10l1, Msrb2, Tmem14c, Tmem256, Trappc6a, Hoga1, Mrps31, LOC679725, Selenow, Tmem176a, Srd5a1, Grpel1, Pah, Nit1, Inpp5d, Abtb1, Amfr, Abat,
Gnmt, Stx5, Mat2b, Slc22a1, Cxcl12, Slc38a3, Akr1c14, Mrps23, Maob, Anp32a, Klf9, Hsd3b7, Atp6v0b, Fth1, Tbca, Xylb, Use1, Jade1, Rnd2, C3, Rbp1, Ethe1, Ephx1, Cdo1, Selenof,
Serpina10, Fbxo9, Echs1, Thnsl2, Cmbl, Psme2, Pfdn5, Mcee, Gstm1, Gsta3, Apoe, Pitpnb, Pabir1, Galm, Acsm2, Sod1, Stap2, Ttn, Erlin1, Ndufs7, Cyp3a23-3a1, Fmo3, Hacl1, Txn1, Slc10a1, Rpl10a,
Mrps33, Apcs, Fmo1, Cyp3a18, Cd302, Nrbp2, Apoc1, Atp9b, Msmo1, Fads1, Cops4, Pon1, Furin, Sult2a1, Hsd17b2, Reep6, Cdh1, Fads2, Cyp2e1, Dus1l, Arl1, Cyp2a2, Apoa5, Cmc1, Mat1a,
Cnppd1, Pts, Nqo1, Pacc1, Retsat, Sds, Cdc50a, Cyp8b1, Ivd, Pgap2, Clu, Ccs, Swi5, Pfkfb1, Akr1d1, Rbbp7, Klkb1, Acss2, Ephx2, Serpina3m, Mrpl9, Acadm, Ang, Lgals8, Snx5,
Usp18, Mgst1, Stat2, Isoc2b, Selenbp1, Cp, Trap1, Acadl, Rpl10, Naxd, Emc3, Yipf5, Cnn3, Nme2, Bet1, Cul3, Washc3, Atg12, Cdip1, Usp3, Ahcy, Ip6k1, Dhtkd1, Nudt16l1, Psma5,
Mterf4, Itih3, Gamt, Mtarc2, Cyp7a1, Copz1, Psma2, Cyp2c6, Dpys, Fn3k, Cyb5a, Spp2, Chdh, Eif3g, Glyatl2, Sft2d2, Mif, Fmo5, Acaa2, Pmpca, Decr1, Aox1, Ctsh, Pfdn1, Pold4,
UGT1A6, Aifm1, Qsox1, F5, Bpnt1, Gpat4, Ugp2, Fmc1, Rcl1, Gstt3, Slc37a4, Ei24, Adh4, Sdc2, Bag3, Gls2, Tmem205, Sdhb, Ca5a, Fcgrt, Psmb3, Fbxw5, Itih4, Apoa1, Bsg,
Nme3, Mocs1, Srrm2, Psmb7, Psmb10, Acox2, Akr7a3, Srsf5, Inmt, Tmem98, Macrod1, Naxe, Lyplal1, Timm10, Haao, Serping1

Down-regulated or lower (308):
Abhd8, Acadvl, Acly, Acox1, Acp2, Acsl1, Acta2, Adh1c, Adi1, Adipor2, Adora3, Adra2b, Adtrp, Agpat2, Agt, Alb, Aldh3a2, Ankrd13c, Anp32e, Apoa2, Arl8b, Tat, Atf3, Atp1b1, Atp5f1d,
Atp5mc1, Avpr1a, Banf1, Bmal1, Btg2, Bzw1, C1galt1c1, C1qbp, C4bpb, C9, Canx, Cavin3, Cbs, Ccdc47, Ccl6, Cd63, Cdc42, Cdh17, Cdkn1a, Ces1c, CES5, Cfl1, Chchd3, Chka, Chkb,
Cideb, Clpx, Col4a1, Comt, Cox19, Cox5a, Cpb2, Creld2, Crem, Crot, Csrp1, Ctsc, Cycs, Cyp2c11, Cyp2c22, Cyp4f6, Cyp51, Dab2ip, Dapk1, Ddc, Depp1, Dgat2, Dnajc3, Dnase1l3, Dusp11,
Dusp2, Dynll1, Eef1b2, Ehhadh, Eif4g2, Eif5, Enc1, Erp29, Etfb, Exosc5, F10, Faap24, Fabp1, Fabp7, Fam162a, Fasn, Fbl, Fetub, Fos, G0s2, G6pc1, Gadd45a, Gars1, Gbe1, Gck,
Gclc, Gda, Ghdc, Gldc, Glod5, Gspt1, Gys2, H1f0, Hao2, Havcr1, Herpud1, Hmga2, Hmgn1, Hp, Hprt1, Hrg, Hsd17b6, HSD3B, Hspa5, Hspa8, Hspe1, Ibsp, Ier2, Ifrd1, Inhbe,
Insig2, Isca2, Jchain, Jun, Kcna2, Kctd6, Khk, Klf6, Kynu, Larp7, Lcat, Ldha, Ldhal1, Lgalsl, Lman2l, LOC120101643, LOC302085, LOC685548, Macroh2a1, Mag, Mal2, Manf, Map2k5, Mbl1, Mdh1,
Mdh2, Mfsd2a, Mmp2, Mpnd, Mpst, Mrfap1, Mrpl16, Mrps11, Mrps5, Msrb1, Mtarc1, Mtor, Myh9, Ndufb10, Ndufb5, Nedd8, Nfe2l2, Nlgn2, Notch2, Npm1, Nptxr, Nrep, Nsdhl, Nudt4, Os9,
Osbpl9, P2ry2, P4hb, Papss2, Parp16, Pcbp1, Pck1, Pdia4, Pdia5, Pdk4, Pdlim1, Pecr, Pemt, Pgam1, Pgap6, Pgk1, Pgrmc2, Phlda3, Pklr, Plaa, Plg, Plk2, Pmvk, Pnrc1, Pc,
Polg2, Popdc2, Ppa1, Ppp1r3c, Ppp2ca, Ppp4r3a, Prdx4, Prelid1, Prodh1, Prodh2, Psma4, Psmb2, Psmb4, Pttg1ip, Rack1, Ran, Rbis, Rdh16, RGD1561181, RGD1563521, RGD1565157, Rnase4, Rnf19a, Rnf8, Rpl21,
Rpl23, Rpl39, Rpl6, Rps11, Rps20, Rps3a, Rraga, Rrp7a, Sar1b, Sdf2l1, Sec22b, Selenop, Sephs2, Serbp1, Serpina11, Serpina3c, Serpina3n, Serpind1, Serpini2, Sert1, Shmt2, Sigmar1, Slc16a1, Slc25a25, Slc27a2,
Slc34a2, Slc38a2, Slc3a2, Slpi, Smad5, Smpd1, Snrnp25, Snx3, Sparc, Spcs3, St3gal6, Stmn1, Sts, Sub1, Suclg1, Sult1a1, Sult1e1, Sumo3, Tacr1, Tagln2, Taldo1, Tarbp2, Tardbp, Tars1, Tcp1,
Tent2, Tfrc, Tgm2, Tgoln2, Timm13, Timm8a1, Tln2, Tm4sf4, Tmed2, Tmed7, Tmed9, Tmem135, Tmem150a, Tram1, Tsc22d1, Tsc22d3, Tsku, Tspan12, Tspan31, Tubb4b, Ubl3, Ubqln1, Upb1, Uqcc2, Uqcrh,
Urah, Uso1, Vamp5, Vkorc1, Vps51, Zfp354a, Zfp36, Zfp36l1

Set: Thalidomide-113 mg/kg in CMC-Rat-Liver-5d
